# Coexpressed Gene Module M3 From Cerebral Cortex PMID18849986

Organism: Homo sapiens
Source: Enrichr library HDSigDB Human 2021
Set type: gene signatures collected for Huntington's disease research
Resource: https://www.hdinhd.org/

Genes (14):
ANK3 CELF1 EIF5B ERGIC2 FBXW7 NAA35 PDPK1 PDPK2P PLEKHA1 PSD3 RALBP1 RUFY3 SRP72 THOC2

Study: PMID:18849986
